Gene list: canrenoic acid-7135
Species: Homo sapiens
Database: Harmonizome dataset CMAP Signatures of Differentially Expressed Genes for Small Molecules
Set type: small molecule perturbation
Association: gene-small molecule associations by differential expression of gene following small molecule perturbation
Measurement: gene expression by microarray

Increased expression (94):
AFAP1 AFF2 AMPD3 ANKRD2 AP4S1 APLP2 ARTN BAIAP2 BAZ1B CBX6 CCDC198 CD40 COL6A1 CPAP CPS1 CPT1A DNAJC28 DSPP DST DTNA EMX1 ERAP1 EXTL3 FGFR1 FKBP15
FOSL2 G3BP1 GABARAPL1 GNRHR GPM6B GPR17 GSTCD KCNJ1 KIDINS220 KIF5C KLF13 KLK13 KRT34 LSS MTCP1 MYL4 N4BP1 NACA2 NEAT1 NLRX1 NNMT NUP62CL OTUD4 PACS1 PBXIP1
PELI2 PEX26 PICALM PIERCE1 PIP5K1A PTN PTPN11 PTPN12 QTGAL RAB2A RAB33B RBFOX1 RCN3 RPL7 RUNX3 SEC24D SGSM3 SLC25A37 SLC38A7 SLC6A8 SNCA SPRED2 SPTBN1 SRD5A3 SULT1A2
SYNPO TEX261 TMC7 TMEM231 TMEM8B TMT1A TNFRSF25 TNS1 TPRA1 TRAPPC14 TSPAN1 TTC38 TUT1 UPF3A UST WDR33 WNT7A ZNF839 ZXDB

Decreased expression (97):
ALDH3A1, SLC9A1, CHCHD7, SLC22A5, CFAP44, PLD2, PTPN14, CCRL2, DRC8, TDRD3, PIM1, ANKEF1, FKBP2, CEMIP2, H2BC10, PLEKHO2, F8, METTL25B, RBL1, CHMP1A, SUGCT, NUPR1, DET1, ZBTB3, TNS2,
CCDC25, BCKDHA, KIAA0894, DDX31, HS1BP3, ENTPD5, FDXR, STRN4, INPP5E, PIGL, CD70, INPPL1, RNFT2, BAK1, AUH, ADCY7, EAF2, MTR, ACTR8, MYL5, DIXDC1, ZNF107, MINDY3, SDAD1, GLCE,
ANKFY1, XYLT2, GUSBP3, SLC38A12, SLC25A23, KRT8P12, ANKRD40, DPY19L2P2, MPST, PTDSS2, CAMK1, NCKAP1, ZNF282, ZNF787, METTL8, PIN1, ZNF551, ERF, FPGS, REEP4, H2BC9, SETD6, IFT22, MNX1, VASP,
OPA3, SLC25A28, CEP131, ZNF165, PLCB3, ARMC6, LRRC8E, ACTMAP, IFT56, ZNF212, SMG1, DCAF4, POLD1, PHACTR4, NINJ1, PARPBP, APLP1, XPNPEP3, DCLRE1A, SREK1IP1, ANXA10, PPM1G
